Organism: Homo sapiens
Source: Harmonizome dataset LINCS L1000 CMAP Signatures of Differentially Expressed Genes for Small Molecules
Set type: small molecule perturbation
Association: gene-small molecule associations by differential expression of gene following small molecule perturbation
Measurement: gene expression by L1000 assay

Increased expression (78):
DAB2, KRT7, EDNRB, BLNK, CAMK2N1, AKAP12, SKAP2, ABCG2, ADH1B, TNIK, RPS6KA1, NFIL3, KRT18, ITM2C, OPN3, RTN2, BAMBI, ATF3, FABP1, TIPARP, GDF15, FBXO2, ADGRG2, STOM, MNAT1,
HOOK2, TGFA, INPP5F, AKR1C1, TSC22D1, TNNT1, RGS2, HEBP1, CDC50B, ACOT7, EMX2, ALDH1A1, AKR1C3, PLIN2, CDKN1A, AGT, FOXJ3, IQGAP1, ME1, SEL1L3, VAT1, VNN1, MINDY1, DDIT4, PHGDH,
PMAIP1, TIMP3, PRKCH, CES1, 1060P11.3, IER3, ALDH3A2, IGF2BP3, FYN, GPX3, ARHGEF3, GLRX, LIPA, NEDD9, CHST15, TXNRD1, HOXA5, FN1, PTGDS, CYFIP2, WFS1, SLC38A1, ASMTL, SLC2A3, FTH1,
SLC27A2, ITM2A, TPD52L1

Decreased expression (64):
- PPIF (peptidylprolyl isomerase F)
- IGF1R (insulin like growth factor 1 receptor)
- CKAP4 (cytoskeleton associated protein 4)
- KLK11 (kallikrein related peptidase 11)
- NUP88 (nucleoporin 88)
- PTGS1 (prostaglandin-endoperoxide synthase 1)
- PLK1 (polo like kinase 1)
- GABRP (gamma-aminobutyric acid type A receptor subunit pi)
- S100A7 (S100 calcium binding protein A7)
- TNFAIP2 (TNF alpha induced protein 2)
- EGF (epidermal growth factor)
- ECT2 (epithelial cell transforming 2)
- EYA2 (EYA transcriptional coactivator and phosphatase 2)
- FKBP10 (FKBP prolyl isomerase 10)
- PDZK1IP1 (PDZK1 interacting protein 1)
- PTX3 (pentraxin 3)
- ALCAM (activated leukocyte cell adhesion molecule)
- EHF (ETS homologous factor)
- CDK2AP1 (cyclin dependent kinase 2 associated protein 1)
- TSPYL5 (TSPY like 5)
- FASTKD5 (FASTK mitochondrial RNA regulator 5)
- GATM (glycine amidinotransferase)
- AZGP1 (alpha-2-glycoprotein 1, zinc-binding)
- LUM (lumican)
- TCEAL4 (transcription elongation factor A like 4)
- IFRD2 (interferon related developmental regulator 2)
- LY6D (lymphocyte antigen 6 family member D)
- PLEKHJ1 (pleckstrin homology domain containing J1)
- SPAG7 (sperm associated antigen 7)
- MARCKS (myristoylated alanine rich protein kinase C substrate)
- GPX1 (glutathione peroxidase 1)
- LMNB1 (lamin B1)
- KRT14 (keratin 14)
- S100A9 (S100 calcium binding protein A9)
- ZIC1 (Zic family zinc finger 1)
- CCDC92 (coiled-coil domain containing 92)
- S100A2 (S100 calcium binding protein A2)
- LTF (lactotransferrin)
- LCN2 (lipocalin 2)
- WSB2 (WD repeat and SOCS box containing 2)
- CD59 (CD59 molecule (CD59 blood group))
- PDLIM1 (PDZ and LIM domain 1)
- VCAN (versican)
- TUSC3 (tumor suppressor candidate 3)
- KIF20A (kinesin family member 20A)
- PPIC (peptidylprolyl isomerase C)
- IGL (immunoglobulin lambda locus)
- CCL2 (C-C motif chemokine ligand 2)
- APOBEC3B (apolipoprotein B mRNA editing enzyme catalytic subunit 3B)
- TCEAL9 (transcription elongation factor A like 9)
- SHCBP1 (SHC binding and spindle associated 1)
- CXCL10 (C-X-C motif chemokine ligand 10)
- DCN (decorin)
- ADI1 (acireductone dioxygenase 1)
- RBM3 (RNA binding motif protein 3)
- GJA1 (gap junction protein alpha 1)
- TTC3 (tetratricopeptide repeat domain 3)
- IRAK1 (interleukin 1 receptor associated kinase 1)
- FXYD3 (FXYD domain containing ion transport regulator 3)
- FOSL1 (FOS like 1, AP-1 transcription factor subunit)
- PBK (PDZ binding kinase)
- KRT5 (keratin 5)
- CBR3 (carbonyl reductase 3)
- ID4 (inhibitor of DNA binding 4)

Gene set: BRD-K16485616_mocetinostat_HA1E_24_h_1.11_um
